EMP2
Homo sapiens, Harmonizome dataset CM4AI KOLF21J CRISPRi Gene Perturbation Atlas

epithelial membrane protein 2. This gene encodes a tetraspan protein of the PMP22/EMP family. The encoded protein regulates cell membrane composition. It has been associated with various functions including endocytosis, cell signaling, cell proliferation, cell migration, cell adhesion, cell death, cholesterol homeostasis, urinary albumin excretion, and embryo implantation. It is known to negatively regulate caveolin-1, a scaffolding protein which is the main component of the caveolae plasma membrane invaginations found in most cell types. Through activation of PTK2 it positively regulates vascular endothelial growth factor A. It also modulates the function of specific integrin isomers in the plasma membrane. Up-regulation of this gene has been linked to cancer progression in multiple different tissues. Mutations in this gene have been associated with nephrotic syndrome type 10 (NPHS10). [provided by RefSeq, Mar 2015] (NCBI Entrez Gene Database, 2013)

Set type: gene perturbation
Association: gene-gene perturbation associations by differential expression of gene A following perturbation of gene B
Measurement: gene expression by RNA-seq

Increased expression (217):
ADH1A COXFA4L2 WDR93 STOML3 TRAF3IP3 FZD1 PCDHGA2 CNGA4 TNR FRMPD1 OVCH1 CKM KCNH3 CTAGE9 TMEM236 RLBP1 GMFG FAM9B NMBR ERAP2 MRC1 CCR8 CLEC19A SYT15B TBC1D3I
SPTBN5 NDST4 GLUD2 MUSK CD300A DGAT2L6 ZNF467 LRG1 DRICH1 ADTRP SIGLEC1 BATF OPRL1 ASGR2 BFSP2 SHE GSTM2 TTLL2 KCNE1 LCN12 ARPP21 GUCY2F CYP4F12 THRSP UBE2U
SPRR1B RFPL3 WNT8B TNIP3 SSTR3 C19orf67 BTK CCDC17 ZNF705D ATP4B ARL14EPL PCDHGA4 DYNAP LTA ROPN1 MFRP MUSTN1 SLC1A7 STMN4 CALHM4 H2BW1 RNF227 SPATA46 CALHM5 CCN5
MYOCOS SIM1 OR10AG1 OOSP1 MEP1A INHBC NAPSA GOT1L1 UCN VTN OR52H1 SERPINA11 CD300LG IRF8 NXPE1 NPFF SLC9A3 BHLHA9 IL6 DNASE2B GOLGA7B TMEM235 ZSWIM2 IGFL2 GAS2L2
PTGIR BTNL3 ZNF541 HAMP ART1 PYHIN1 OR9Q1 ANKRD62 PDCD1 KIF4B NTSR2 DNAJC22 NAP1L1 A3GALT2 PTGDS CDHR5 CYS1 KRT36 MSMP MYADML2 SLC25A35 RBBP8NL CCNI2 HSD11B1 PGR
CDH17 SCNN1B CHIT1 DHH ISL2 EVPLL FAM209A FGF17 MLC1 AQP1 CIB4 IFNE PPP1R3G SSX5 RPH3A HES2 LPA CDCP2 OR14A2 NRSN1 MAS1 SPACA3 IL17B GALNT15 LRRC74B
CACNG3 OR14A16 PASD1 FGF7 APOL1 PAFAH1B3 FZD9 RNF14 JHY ELFN1 CHRNB2 CLCF1 C2CD4D FSD1L UBE4A LEO1 ZNF283 RASL11B EHD4 ST13 SV2C PCDH19 RFX5 DPH1 ABCC10
YJU2 KIF22 SNAI2 USP31 CHURC1 OVOL1 PROC EEA1 SPX TNN SPDYE2 MRPL43 GLE1 SLC6A11 NSF XRCC5 TULP4 SERINC2 BLTP3B NME7 PKM FAXDC2 NFKB2 TLK2 CYP2S1
CDK3 LBP KIF19 SUSD2 RASGRP4 HIC1 OR2A42 ENPP5 RAB11FIP1 CZIB ZNF585A EIF4EBP1 FAS STC1 DPPA2 FRMD4B SHANK1

Decreased expression (93):
SOX8, HRC, PROB1, MAPK8IP2, LAMA4, MAMSTR, IFIT1, ARFGEF2, ADGRB1, CYP2J2, HPR, WNK4, MAP1LC3C, SLC6A4, B3GNT3, RASL10A, FAM86B2, ZZEF1, RLN1, ZNF582, PRSS36, SYCE3, NPIPA8, TBX22, SAMD11,
CD52, SLC6A12, P2RX2, P2RX3, CDH22, ETNPPL, MYH7B, CFAP126, FAM151A, CD70, EDN1, PMEPA1, SLC1A2, GLUD1, PARVB, C9orf153, ARL14EP, MTHFD1L, C2orf80, FRAT1, IBA57, FNDC11, USP33, ACOT6, HEATR6,
ATMIN, GATC, COX6B1, ZNF736, SPDYE10, MSH4, ANXA7, TOMM40L, GCNT7, ZNF578, MDH1, NUDT16L1, SOBP, PRSS8, MYO18B, TYRO3, LEF1, ZNF222, DACT3, CNTN5, TAS2R30, UQCRHL, ZDHHC5, DOCK11, KCNIP1,
GIT1, BRI3, TYW2, POLR1F, RING1, NOL6, R3HDM2, SCGB2B2, NIPSNAP1, SELENOM, KHDRBS2, EXOSC3, TRAPPC8, ZNF226, PPP1R2, AHNAK, CHD2, TBL3
